Organism: Homo sapiens
Source: Enrichr library LINCS L1000 Chem Pert
Set type: genes differentially expressed after treatment with a drug or compound
Resource: https://clue.io/

Up-regulated or higher (57):
- BCHE (butyrylcholinesterase)
- BTG1 (BTG anti-proliferation factor 1)
- CA12 (carbonic anhydrase 12)
- CEBPA (CCAAT enhancer binding protein alpha)
- CES1 (carboxylesterase 1)
- CLGN (calmegin)
- COL3A1 (collagen type III alpha 1 chain)
- COQ8A (coenzyme Q8A)
- CP (ceruloplasmin)
- CPM (carboxypeptidase M)
- CRYAB (crystallin alpha B)
- CXCL13 (C-X-C motif chemokine ligand 13)
- ENO2 (enolase 2)
- GAA (alpha glucosidase)
- GAS1 (growth arrest specific 1)
- HPGD (15-hydroxyprostaglandin dehydrogenase)
- HSPA2 (heat shock protein family A (Hsp70) member 2)
- IDE (insulin degrading enzyme)
- KIF5C (kinesin family member 5C)
- KRT14 (keratin 14)
- LGALS2 (galectin 2)
- MAGEA3 (MAGE family member A3)
- MAGEA6 (MAGE family member A6)
- MME (membrane metalloendopeptidase)
- MYB (MYB proto-oncogene, transcription factor)
- NEB (nebulin)
- NEFL (neurofilament light chain)
- NOS3 (nitric oxide synthase 3)
- NTS (neurotensin)
- NUPR1 (nuclear protein 1, transcriptional regulator)
- PAIP1 (poly(A) binding protein interacting protein 1)
- PDIA5 (protein disulfide isomerase family A member 5)
- PI3 (peptidase inhibitor 3)
- PROS1 (protein S)
- PTGER3 (prostaglandin E receptor 3)
- PTPRZ1 (protein tyrosine phosphatase receptor type Z1)
- RHOA (ras homolog family member A)
- S100A2 (S100 calcium binding protein A2)
- SELENOP (selenoprotein P)
- SERPINA5 (serpin family A member 5)
- SERPINB13 (serpin family B member 13)
- SERPINB3 (serpin family B member 3)
- SERPINB4 (serpin family B member 4)
- SFRP1 (secreted frizzled related protein 1)
- SGCB (sarcoglycan beta)
- SLC1A3 (solute carrier family 1 member 3)
- SLC2A5 (solute carrier family 2 member 5)
- SNAP25 (synaptosome associated protein 25)
- SORBS1 (sorbin and SH3 domain containing 1)
- ST6GALNAC2 (ST6 N-acetylgalactosaminide alpha-2,6-sialyltransferase 2)
- SYNE2 (spectrin repeat containing nuclear envelope protein 2)
- TMEM158 (transmembrane protein 158)
- TNC (tenascin C)
- TSPAN3 (tetraspanin 3)
- TXNIP (thioredoxin interacting protein)
- VSNL1 (visinin like 1)
- XIST (X inactive specific transcript)

Down-regulated or lower (42):
TFAP2A CAB39 EMP1 CCN1 ARNT2 KRT8 TFRC CBR3 SPR THBS1 S100P EPHA2 EIF5A SH3BP4 KRT18 ACAT2 KRT19 PKP2 DNM1L PLAAT3 SPEN LIMCH1 ANXA3 KLF4 FABP4
HSD17B11 ID3 LXN STXBP2 ADIRF ATIC FN1 ANXA1 CYP4B1 PAPSS2 TIMP1 CCNE2 MSLN LGALS1 IER3 ERGIC2 SOX9

Gene set: LJP006 BT20 3H-AS-605240-3.33
